Organism: Homo sapiens
Source: Enrichr library LINCS L1000 Chem Pert
Set type: genes differentially expressed after treatment with a drug or compound
Resource: https://clue.io/

Up-regulated or higher (26):
ACOX1 ADRA2A AGXT APMAP APOE ATOSB CDC14B CDC27 CDT1 COLGALT2 DHRS2 DPYD DSCR4 ENPP1 FBXO9 GALNT3 HLA-DRA P2RY14 P2RY2 PHGDH RBCK1 SHTN1 TMEM230 ZNF783 ZNHIT2
ZNHIT6

Down-regulated or lower (18):
ACTL8, AFM, AMDHD2, APOC1, BATF, CALM1, CBFA2T2, CCNC, CSNK1G1, DNAJB4, DNPH1, DSG2, FASTKD5, FEZ2, INHBE, KNOP1, NAXD, NOTCH1

Gene list: CPC012 HT29 6H-BRD-K81441552-10.0
